Gene list: Effect Mitochondrial Uncoupling Triple-Negative GSE161502 1
Species: Homo sapiens
Database: Enrichr library RNAseq Automatic GEO Signatures Human
Study: GSE161502
Set type: genes differentially expressed between conditions of a GEO RNA-seq study

Up-regulated or higher (250):
SLC16A1, MOCOS, MT-ND2, SLC31A1, EGFR, IARS1, DNASE2, TAF12, HLA-B, KRT81, CASP4, ZNF37A, AP5Z1, MT-CO2, MT-ND4, FYN, CLDN7, POLD4, USP36, MTRNR2L3, MTND4P12, SPIRE1, CMTR2, RIOK3, GOT1,
MTRNR2L1, PDE4D, ARL4C, WASHC2A, PCK2, F2RL3, RP11-10O17.1, ZKSCAN1, TIPARP, UBC, PPP1R15A, SRGAP1, NNMT, FBXO32, SLC1A4, CREBRF, MT-ND1, TNFRSF10B, ARSG, MDM4, UPP1, BTG1, ZNF419, BEX1, MKNK2,
SAT1, BUD31, TPRA1, CDH4, PCNX2, CSNK1A1, DPH5, NFE2L1, NUPR1, CLIC6, HERPUD1, UNC5B, NEK1, MTRNR2L8, CLIP4, CCPG1, MTRNR2L4, BEX2, METRNL, AMIGO2, MARS1, SLC1A5, THBD, ARHGAP12, DDIT3,
ZFAND3, MT-CO3, GDF15, ASB1, WDR45, MTCO1P12, ZCCHC7, ERN1, SLC22A15, EIF1, MTRNR2L12, APOL6, LINC02693, MTHFD2, AREG, PLD4, RTN4, SLC38A2, HKDC1, EPAS1, OARD1, RRAGC, MIA2, MT-CYB, WARS1,
NKIRAS2, BTF3L4, TXNIP, CYSTM1, CARS1, MT-ATP6, IER3, IL24, YARS1, NCOA7, IL6ST, JARID2, RNF187, TK2, VEGFA, SLC7A11, PHLDB2, KDM7A, COX19, SLFN5, ZNF827, RAB31, TRIM25, MTND2P28, LRATD2,
HMGCL, LURAP1L, IL1A, SMIM14, GPT2, TFAP2C, LITAF, KLHL5, SHMT2, SERPINE1, CYP1B1, BOD1, SCN9A, DDIT4, AHNAK2, LARS1, SMOX, BCAT1, YPEL5, DOCK9, MT-ND5, RHBDD1, CDC42EP3, SLC38A1, MAP1LC3B,
GFPT1, LAMC2, CEBPG, FBLIM1, FLNB, CTH, PSAT1, TRIB3, MXD1, KLHDC7B, S100P, FYRD1, RWDD2B, ODC1, SERPINB8, NIBAN1, SLC3A2, TMEM192, IRF1, EIF2S2, XBP1, IGFBP1, SARS1, OPTN, XAF1,
TSC22D1, AC093642.5, LHFPL2, GNPDA1, MTRNR2L6, MT-ND4L, VDR, ZFP36L1, NAMPT, MTRNR2L10, CBX4, MXI1, MBP, SNHG32, SQSTM1, TMEM268, ARHGEF2, CBLB, FTH1, SDR39U1, SESN2, RPS6KA2, LAMB3, ROBO4, SLC25A38,
ANKRD11, RBCK1, ASNS, JMY, ABCA1, ATP2B1, LARP6, SAT2, HSPA9, MTATP6P1, CXCL1, RSL24D1, ZC3H8, FRA10AC1, EEF1A1, TARS1, EIF5, STK24, MID1IP1, KLHL24, FTL, BEST1, SMIM19, MAX, YIF1A,
ZBTB20, NBPF9, GRB10, MT-CO1, IAH1, TGIF1, CXCL2, MRNIP, FBXO25, CLIC4, ATF4, HSPA5, RAD50, UVRAG, HAPSTR1, CHAC1, POU2F2, TIMP1, AARS1, MTHFD1L, HES1, CEBPB, GARS1, GPCPD1, PYCR1

Down-regulated or lower (250):
CHAF1A, TCF19, TK1, SMC1A, KPNA2, COL13A1, MYCBP, SRSF3, COX6B1, SNRPD3, IL11, RARRES2, EIF4E, DKK1, TM4SF1, MID1, HMGB1, CCDC34, MAPRE2, JCAD, JPT1, DTL, CHAF1B, MKI67, CCND3,
PTTG1, BMP4, LGR4, AGFG2, CIP2A, ACTG1, E2F1, CLSPN, ABCG2, HSPE1, FST, TIMP3, POLE2, RBX1, C1orf21, SKA2, NCAPG, PRSS23, TUBA1B, NUCKS1, SLC25A4, BARD1, MCM10, SPC24, PHYKPL,
STMN1, SYTL4, IFIT1, SDC1, HHLA1, CCNE2, DONSON, MBOAT7, NASP, MSH6, SPCS3, TMEM158, DAAM1, TCP1, CENPI, APLN, HSPA4L, MYH10, RFC2, DHFR, SPTAN1, IRX3, CDCA8, HIVEP3, SPATS2L,
HSPB1, PCLAF, MND1, SPAG5, ANK1, CKAP2, GMNN, FAABTP, RGS4, LNPK, SNRPD1, CTPS1, HNRNPA2B1, ATP5MF, HELLS, SNRNP70, CCNA2, HSPH1, TOPBP1, SRSF2, C9orf40, CASZ1, BNIP3, ZNF114, CENPE,
NR2F2, CNN3, DUT, VANGL1, RPA1, COX7A2, ELFN2, NUP85, ZNF703, PNN, INCENP, COX7B, PAICS, CYCS, CMB9-22P13.1, H3-3A, NDUFA2, SPC25, MCM5, ENO1, EPB41, LDLR, SNRPF, MAD2L1, CSE1L,
CDCA7, UQCR10, PGAM1, SLCO4A1, DNMT1, PAQR4, KLHL4, S100A2, CCNB1, MCM4, PHTF1, GTSE1, CDCA7L, NRG1, RRM1, MICOS10, GALNT5, MCM7, CDH11, CDCA3, LPAR1, ENO2, TRIP13, POLD3, CMIP,
MYO18A, TPX2, THBS1, VOPP1, LOXL4, ITFG2, PBX1, TMEM106C, AMOTL1, DBI, KIF20A, TOMM5, HMGB3, ZWINT, MCM3, LAYN, ARLN, NUSAP1, FEN1, ATP5MC3, HNRNPA3, VCL, SRSF7, PDK1, ILDR2,
APEX2, COX16, ARTN, SUMO2, POLR2L, CACYBP, TYMS, AK4, SGO1, LMCD1, HJURP, WDHD1, PRC1, PRICKLE1, HMGN2, PALS1, MCM6, CABLES2, CENPU, ATAD2, TMEM14A, LSM3, BRI3BP, CAVIN2, TENT5C,
GPRC5A, WDR76, RRM2, DSN1, PBK, CAV1, SKP2, AURKA, HSP90AA1, SOX4, FAM111B, PRKCA, CENPW, CDT1, PTPN1, OXTR, PEG10, PKMYT1, ENDOD1, CDK1, TGM2, MORC4, SLC5A3, PRICKLE4, DNAJA1,
NFIC, TUBB4B, SERTAD4, TMPO, PGK1, LDHA, SHROOM3, MNS1, ACTN4, NEXN, RBL1, SLF1, S100A4, PET100, COX17, ATP5MC1, ANLN, CDC6, STC1, GINS2, EDN1, PARP1, CDC25A, ICMT, FIRRM
